# Increased resistance to virus in BV-2, Virus: Reovirus strains T1L or T3D 100.0 PFU/cell

Organism: Mus musculus
Source: BioGRID ORCS
Library: Asagio (mouse) (CRISPRn, knockout, Cas9)
Format: Pool, positive selection
Genes scored: 873
Analysis: STARS
Study: Ortega-Gonzalez P (2022), PMID 35263388

KO of the hit gene results in greater resistance to virus

Hits (873):
Nrp1, Slc12a9, St3gal4, Npc1, Ccz1, Cmas, Slc35a1, Lsm12, Ctsl, Gne, Slc17a5, Spi1, Nans, Kctd5, Rasa2, Ctsa, Casp8, Adam17, Tiprl, Cbfb, Ccnc, Neu1, Srsf1, Rplp2, Rps8,
Rpl27, H3c8, Dok1, Rpl7a, Actl6a, Rps3, Rps6, Rps4x, Pabpn1, Rpl11, Rps23, Srsf2, Fadd, Hspd1, Rps5, Pold1, Exosc4, Eef2, Rrm1, Dtymk, Rpl37, Polr2l, Spc24, Rps18, Eef1a1,
Aldoa, Rnf128, Snrpg, Psmb1, Atxn2l, Rpsa, Rps15a, Rps2, Hmgb1, Rpl24, Asns, Wdr82, Slc7a11, Rad51, H3c13, Rpl19, Rpl13a, Uba52, Rplp0, Snapc5, Rpl32, Atp6v0c, Rps11, Ctu1, Nutf2,
Rps13, Rpl34, Fam3c, Mcm2, Polr2g, Sf3b3, Psmd3, Krr1, Rpl31, Ppcdc, Pabpc1, Hus1, Urod, Eif6, Anapc11, Nop58, BC061237, Vars2, Eif3e, Psmc1, Eif3a, Rpl15, Rps29, H2bc22, Rps14,
Polr2b, Fdxr, Snrnp200, Psmd6, Rps3a1, Mre11a, Nol9, Alg2, Rac1, Rps15, Rps24, Dbr1, Rpl36, Pfn1, Cct5, Plcg2, Paics, Rps16, Ndor1, Pes1, Psmc4, Hsp90b1, Sys1, Eif2b2, Mcl1,
Atp6v1b2, Vars1, Kat8, Wdr36, Nme6, Alg13, Med9, Ptpa, Ddx3x, Nvl, Fbl, Snrnp35, Pprc1, Nampt, Sec13, Rpl17, Ran, Spin2j, Rpl9, Ikbkg, Gars1, Psmd14, Cdc5l, Polr1e, Strap,
Eif4a3, Rrp9, Rps27, U2af2, Chek1, Rps19, Ppil4, Naca, Pelp1, Rpl29, Pkmyt1, Rpl23, Nol10, Gins3, Exoc5, Aars2, Magoh, Med12, Copb1, Hsd17b10, Gapdh, Trmt112, Spink4, Rpl26, Sf3b4,
Vmn1r225, Rplp1, Tamm41, Rpl35a, Rps17, Exoc2, Ddx10, Wdr91, Sec61a1, Nsun4, Rack1, Commd8, Cenpo, H2bc11, Det1, Nle1, Tardbp, Rpl3, H1f8, Cct2, Hspa5, Dhps, Atxn1l, Gas7, Cdc123,
Rpp38, Bard1, Nars2, Tuba1c, Polr1c, Pop5, H2bc9, Skic8, Ptma, Eif3f, Gins4, Cnga4, Pop7, Cyrib, Tcp1, Abce1, Rpl21, Copa, Terf2, Mau2, Rab6a, Gins2, Mocs3, Hnrnpa3, Pcna,
Cnot3, Rpl38, Ints11, Sf3a3, Armh3, Ssbp1, Alg1, Pelo, Arf4, Ndufab1, Mrpl53, Mphosph10, Unc119, Elob, Xab2, Arl2, Rab7, H2az1, H2aj, Nipbl, Ftsj3, Cflar, Oxsr1, LTO1, Ahctf1,
Supt20, Hspe1, Wdr43, Sbno1, Cdc37, Rmc1, Plk1, Sars2, Supv3l1, Rpl30, Obp2b, Speer4c1, Vrk3, Polr2e, Dpm2, Ppme1, Ddx41, Fam50a, Snapc4, Polg2, Hnrnpk, Bub3, Lsm7, Rcc1l, Speer4e2,
Dnm1l, Rps26, Ilf3, Mcm3, Actr3, Dhfr, Mrps34, Rhox2a, Snrpb, Zfp984, Gm17019, Psmb6, Bloc1s1, Tnfrsf1a, Mars2, Gtf2h3, Elp1, Utp18, Timm10, Ddx19a, Tollip, Nxf1, Eif3c, Triap1, Nudt21,
Rpl28, Rrs1, Cnot1, Ccnb1, Cct8, Msto1, Rpl13, Sacm1l, Zpr1, Snrpd3, Btf3, Rpl6, Wdr74, Atmin, Luc7l3, Rpl37a, Racgap1, Dhx33, Gemin7, Kars1, Snrpa1, Nup188, Cycs, Rbm22, Vma22,
Paxip1, Psmd4, H2ac11, Atic, Bccip, Wdr83, Aco2, Osgep, Banf1, Snrpe, Pold3, Farsb, Ldha, Tfcp2l1, Cct3, Rpl8, Cops6, Smc2, Atp2a2, Cse1l, Tars1, Rpl39, Rae1, Samd3, Cad,
Hip1r, Cog1, Reep5, Rpl18a, Rps27a, Exosc3, Actb, Dnm2, Kif23, Nol6, Rfc5, Psma3, Ppp4r3b, Lipa, Wee1, Tubb5, Snapc3, Shq1, Mpi, Slc20a1, Hspa8, Cars1, Ireb2, Rpl10a, Ubl5,
Uba1, Elac2, Pole2, Get3, Tsg101, Mak16, Vdac2, Myrf, Sgo1, Mcmbp, Orc6, Ccdc174, Spc25, Unc45a, H3c2, H3c11, H3c1, H3c4, H3c3, Dynlrb1, Prc1, Tnfsf14, Wdr73, Timeless, Ctc1,
Speer4d, Fnta, Prmt1, Dcaf1, H4c4, M6pr, Rpl4, Gm5795, Utp11, Psmd12, Eif3g, Adsl, Elp6, Zbtb8os, Gpn1, Ryr3, Prelid1, Ddx54, Pdcd11, Ptp4a1, Rpl41, Dkc1, Mrpl57, Polrmt, Gart,
Rptor, Polr2c, Ifna9, Kif18b, Upf2, Capzb, Uri1, Top2a, Rnf168, Epor, Hnrnpa1, Ctsm, Cdc20, Kansl1, Usp5, Phb1, Ncbp2, Rpia, Psmb4, Ube2i, Med20, Yars2, Iars1, Ppwd1, Lsm3,
Scgb1b3, Rangap1, Polr3b, Taf1c, Chordc1, Pdrg1, Taf8, Hps3, Lsm4, H2ac8, Eif3d, Gmppb, Ikbkb, Pagr1a, Umps, Txnl4a, Eif5, Pgs1, Tmem192, Cdipt, Rpl23a, Nubp1, Ddx55, Sbds, Oip5,
Prpf38a, Nars1, Rps28, Wdr18, Ppard, Mrc1, Lilra5, Ppat, H3c6, Nat10, Zfp780b, Rsl24d1, Abraxas1, Yae1d1, Plrg1, Mrpl32, Ciao2b, Ipo11, C8a, Nfyc, Eif2b1, Pafah1b1, Tubgcp3, Atp5pb, Cdan1,
Pgd, Gpn2, Zfp959, Coasy, Or5ac24, Traip, Exosc7, Rad9a, Opa1, Mtrex, Sp110, Ppie, Polr3e, Supt5, Hmgcs1, Ehmt1, Cox6c, Supt6, Rps23rg1, Vhl, Polr2d, Vmn1r2, Vmn1r3, Mrps16, Kpnb1,
Vps28, Ddb1, Tuba1b, Ect2, Sdhd, Rad51d, Birc5, Dusp5, Clp1, Top3a, Gabarapl2, Cct4, Ckap5, B4galt1, Katnb1, Ints4, Ccdc83, Snrpf, Defa39, Cenpa, Ripk1, Uqcc2, Fancl, Atl2, Ctr9,
Rabggta, Stt3b, Prmt5, Iscu, Nup160, Rrp1, Scd2, H1f4, Cyc1, Ppcs, Hyou1, Ints8, Arcn1, Dhx37, Pak2, Mrps21, Ubash3b, Cpsf6, Kif11, Gm3696, Itgb5, Gtf2e1, Pex14, Gm5082, Rfc4,
Lyst, Gnl3l, Naa50, Smc3, Naa20, Acaca, Lars1, Sec61b, Kitl, Haus2, Nsa2, Tsen34, Tmub1, Firrm, Armc5, Cpsf2, Skic2, Cdc23, Taf10, Txn1, Rps20, Scgb1b20, Rps9, Stk11, Tpra1,
Tpt1, Thap11, Mtg2, Ncoa4, Zfp971, Mcrs1, Snap23, Srsf3, Elp2, Ddi2, Wdr75, Utp20, Rps10, Rbm17, Rps25, Cdh11, Pik3ap1, Mms19, Cdnf, Rasgrp3, Hps4, Or2f1b, 2310011J03Rik, Nsf, Ak2,
Rcan1, Cnot11, Polr1f, Bub1b, Nup85, Gm5862, Yars1, Polr3k, Timm17a, Nop56, Espl1, D830030K20Rik, Ppp2r1a, Psmd11, Eif4a1, Cdc7, Ipo7, Rpl14, Prelid3b, Or2r2, Mrps14, Arfrp1, Wdr20rt, Psmd7, Psmd8,
Psma4, Lsm5, Ints3, Atp5f1b, Lonp1, Qars1, Ppa1, Naf1, Krt26, Fen1, Ap5b1, Rpl18, Mon1b, Kif3b, Cdc45, Emg1, Mon1a, Mat2a, Cop1, Dbpht2, Orc5, H2bc15, Mboat4, Tasp1, Aldh1a2,
Dnaja2, Rhbdf2, Cdk1, Thoc3, Isca1, Prss44, Zmat2, Stx18, Gm9758, Or5k14, Or2t48, Ogdh, Rpl5, a, Nudcd3, Wdr5, Ddx6, Rhoq, Cct7, Crkl, Atp6v1d, Rpp21, Zfp451, Defa25, Defa38,
Defa28, Defa42, Defa43, Psma1, Ppp1r2, Polr2i, 4930402K13Rik, Cpsf4, Trim28, Ush1g, Mars1, A930018P22Rik, Clns1a, Cenph, Nup107, Twnk, Rabgef1, Ifi204, Vgll4, Atp6v1a, Cyp2a22, Tgs1, Arpc4, Krt24, Huwe1,
Vmn1r5, Chst7, Mrps27, Mxd3, Abt1, Nup133, Prim1, Cpa3, Rrm2, Lrfn2, Noc3l, Akr1c6, Ube2t, Gm5797, Mpp2, Dpy19l2, Cand1, Gnl2, Uqcrc2, Psmb2, NO_CURRENT_144, Tfdp1, Vmn1r220, Tti1, Phb2,
Prim2, Marveld3, Tsr2, Rars2, Clcn4, Ruvbl2, Zfp119a, Arhgdia, Slc22a17, Xpo1, Trem4, Vmn2r109, Orc2, Ttc12, Plxna2, Mrpl17, Bricd5, Lias, Lasp1, Bysl, Tuba3b, Gpr135, Dmc1, Twf2, Inhbc,
Nup62, Zc3h4, Vmn2r110, Eprs1, Hsd3b2, Spem2, Rcc1, Prxl2c, Slc13a4, Fcf1, Slitrk3, Lbx1, Ubr4, 1700003F12Rik, Naa25, Retn, 9030624G23Rik, Dgkd, Zfp954, Mfsd1, Or2r3, C1qbp, Cpne4, Polr1a, Syp,
Psma2, Col24a1, Itga10, Vdac3, Nid1, Pfdn5, Rhox1, Sgms1, Chmp6, Pcf11, Gpr107, Vmn1r9, Nop16, Tnpo3, Ubtf, H2ac12, Mast1, Mrpl20, Usp46, Trnt1, Hdac3, Prpf19, 5031439G07Rik, Adgra3, Zfp534,
Smarca5, Fam187a, Ckm, Tfap4, Myh9, Gemin2, Nol11, Taf7, Cd164l2, Xbp1, Or5ac25, Herc4, Ykt6, Gemin5, Or51i1, Sp7, Foxr2, Nifk, Krt71, Zrsr2, Sall1, Asic1, Gpi1, Cox20, Ifnl3,
Smg6, Akirin2, 4933427D06Rik, Ddx21, Ess2, Oas1d, Timm50, Hcfc1, Spindoc, Kcnn3, Thumpd1, Ing3, H3c14, H3c15, Paf1, Ly6h, Speer3, Samt2b, Lhx2, Wac, Reep4, Arf3, Ptms

Cells: BV-2 (Microglial Cell Line)
Setup: Virus Exposure, 9 Days, Virus: Reovirus strains T1L or T3D 100.0 PFU/cell
Phenotype: response to virus
